# CPC019 VCAP 6H-BRD-K68007270-10.0

Organism: Homo sapiens
Source: Enrichr library LINCS L1000 Chem Pert
Set type: genes differentially expressed after treatment with a drug or compound
Resource: https://clue.io/

Up-regulated or higher (44):
- CCL5 (C-C motif chemokine ligand 5)
- CLEC4A (C-type lectin domain family 4 member A)
- DSG2 (desmoglein 2)
- BAHD1 (bromo adjacent homology domain containing 1)
- ARPC2 (actin related protein 2/3 complex subunit 2)
- CDH2 (cadherin 2)
- ASMT (acetylserotonin O-methyltransferase)
- EIF1AX (eukaryotic translation initiation factor 1A X-linked)
- FOXG1 (forkhead box G1)
- ADH5 (alcohol dehydrogenase 5 (class III), chi polypeptide)
- AMT (aminomethyltransferase)
- ASRGL1 (asparaginase and isoaspartyl peptidase 1)
- ABL1 (ABL proto-oncogene 1, non-receptor tyrosine kinase)
- DHX9 (DExH-box helicase 9)
- RETREG2 (reticulophagy regulator family member 2)
- C5 (complement C5)
- BABAM2 (BRISC and BRCA1 A complex member 2)
- GOLGA2 (golgin A2)
- ACTB (actin beta)
- CENPN (centromere protein N)
- CBLL1 (Cbl proto-oncogene like 1)
- APEH (acylaminoacyl-peptide hydrolase)
- ARHGEF7 (Rho guanine nucleotide exchange factor 7)
- NAXD (NAD(P)HX dehydratase)
- ATXN7L1 (ataxin 7 like 1)
- C6orf47 (chromosome 6 open reading frame 47)
- FUT9 (fucosyltransferase 9)
- AKAP13 (A-kinase anchoring protein 13)
- BCAP29 (B cell receptor associated protein 29)
- AMZ2 (archaelysin family metallopeptidase 2)
- MNAT1 (MNAT1 component of CDK activating kinase)
- ASB4 (ankyrin repeat and SOCS box containing 4)
- EP400 (E1A binding protein p400)
- EPS8L1 (EPS8 signaling adaptor L1)
- CCNH (cyclin H)
- ATP5MG (ATP synthase membrane subunit g)
- GRID2 (glutamate ionotropic receptor delta type subunit 2)
- CRB1 (crumbs cell polarity complex component 1)
- H4C4 (H4 clustered histone 4)
- ATP6V0C (ATPase H+ transporting V0 subunit c)
- CNOT8 (CCR4-NOT transcription complex subunit 8)
- BATF (basic leucine zipper ATF-like transcription factor)
- EHD1 (EH domain containing 1)
- NOTCH1 (notch receptor 1)

Down-regulated or lower (5):
- NOX4 (NADPH oxidase 4)
- KIF18B (kinesin family member 18B)
- KIF15 (kinesin family member 15)
- BNIP3 (BCL2 interacting protein 3)
- TBC1D1 (TBC1 domain family member 1)
